Gene set: BD-41-DI77_10uM
Species: Homo sapiens
Database: Harmonizome dataset NIBR DRUG-seq U2OS MoA Box Gene Expression Profiles
Description: Dose=10uM, Harmine, Dual-Specificity Tyrosine-(Y)-Phosphorylation Regulated Kinase 1A (DYRK1A) Inhibitors;CDK2 Inhibitors;CDK5 Inhibitors targeting CDK2, CDK5, DYRK1A (Novartis, 5280953)
Link: https://pubchem.ncbi.nlm.nih.gov/compound/5280953
Set type: drug perturbation
Association: gene-drug perturbation associations by differential expression of gene following drug perturbation
Measurement: gene expression by RNA-seq

Increased expression (32):
PMEPA1, PGP, TIMM8B, GPX1, NDUFAF8, MYEOV, TGM2, FES, CD70, FAHD2B, NDUFAF3, NDUFA7, RRP7A, WDR46, RPL23, FAHD2A, CDPF1, NUDC, KRT81, ATP5IF1, C5orf46, NT5C, INSL4, CCND1, APRT,
TMEM134, MRTO4, HMGCL, DCBLD2, PDLIM4, COX6A1, MTLN

Decreased expression (63):
RRM2, DHRS2, FTL, STMN1, CPA4, MT1E, OAZ1, AP1M2, CENPM, DDAH2, CLU, LDB2, ASAH1, CAVIN1, MT2A, LAGE3, TIMP3, PCLAF, C8orf82, TP53INP2, GABARAP, TK1, KREMEN2, MAT2A, TFDP1,
TMEM98, AOX1, CLTB, SSH2, EIF1, MAB21L4, MAGED1, TAX1BP3, CEP57, CALCOCO1, GPNMB, YWHAH, HDLBP, PTRHD1, CARHSP1, TMSB4X, DDIT3, CCNY, PI4KA, RNF187, HNRNPD, GSN, GINM1, SPSB1, FSTL3,
PDXK, MXRA8, MTMR11, MARCKSL1, PHKB, PDLIM1, RUSC1, RASA4B, MIEN1, RPS20, TPGS1, HNRNPA1, TUBB2A
